# Ixazomib citrate_SK-MEL-2

Organism: Homo sapiens
Source: Harmonizome dataset Tahoe Therapeutics Tahoe 100M Perturbation Atlas
Set type: drug perturbation
Association: gene-drug perturbation associations by differential expression of gene following drug perturbation
Measurement: gene expression by RNA-seq

Ixazomib citrate perturbation in SK-MEL-2 cell line (Tahoe Therapeutics)

Increased expression (100):
AKAP12, RPS3, SFTPA2, NPM1, PPFIA1, TM4SF1, SLC39A11, FMNL2, ELL2, GOLGA4, SPTBN1, HNRNPA2B1, PGK1, HSPA5, EIF4A2, CANX, KAZN, MSN, DYNC1H1, PEX5L, CXCL8, HSP90AB1, PCLO, CTSB, DSCAM,
CCDC47, HSPA8, ARRDC3, ESYT2, CHD1, ANKRD1, VMP1, GNAI3, MYH9, PMM2, TPM3, SERINC1, PTMA, PALS2, RB1CC1, ENO1, KTN1, ANGPTL4, CORO1C, LRRFIP1, RABGEF1, PLOD2, MT2A, CTTN, GPR137B,
DNAJC25, RPL14, PSME4, NGLY1, NCKAP1, ECPAS, HNRNPU, CALM2, EZR, CEP250, PITPNC1, FLNB, ABL2, ADAM17, SET, ERRFI1, YBX3, SOD2, AFDN, AHNAK, GBE1, CD44, GOLGB1, CD55, CTNNA1,
GARS1, FHIP1A, CAPZA1, CLINT1, MT1X, ARL6IP1, VCL, CALD1, KDM3A, NDUFA10, MACF1, SENP5, PPP3CA, EIF4G1, BCAP31, PJA2, MAP2K1, PCBP3, IQGAP1, CLTC, ACO2, RTN4, XRCC6, GNL3, PPP1R15A

Decreased expression (100):
FN1, IMMP2L, HSP90AA1, NLGN1, GAPDH, VIM, NRG3, FMN1, PHLDA1, CCND1, HSPB1, LSAMP, FNDC3B, CHST11, FTL, ZBTB20, SPARC, PKM, MAML3, TBL1XR1, FRMD5, RAD51B, SOX6, HSPH1, IGF2BP2,
LINGO2, VDAC1, MAML2, IL1RAPL1, HMGA1, MACROD2, DCBLD2, FBXL17, RUNX1, TBC1D5, CDH13, FRMD4A, TMTC2, GRIK5, FHIT, RNF213, AKT3, HSPA1B, CADM1, DNAJB1, PFKFB4, CDK6, EPB41L2, EHBP1, UBC,
DLG1, FXR1, WDPCP, LINC02798, BCAS3, ST6GAL1, EEF2, LRMDA, SOX5, CTDSPL, EYA1, L3MBTL4, DYRK1A, BPTF, CYB5R3, ZCCHC7, MAGI2, RBMS3, TSC22D2, CRYAB, ERBIN, ARB2A, CCDC91, ITPR2, HSPA1A,
EIF4G3, ARID1B, CLEC2D, RFX3, SMC4, LPP, NRXN3, P4HB, LDLRAD3, ATP1A4, AUTS2, NF1, ROBO1, SLC38A1, RPLP1, ARHGEF11, SOX10, PPFIBP1, COMMD10, MBNL1, NPAS2, EIF2AK2, GULP1, RABGAP1L, ANKRD28
